Set: PHRF1
Species: Homo sapiens
Database: Harmonizome dataset CM4AI KOLF21J CRISPRi Gene Perturbation Atlas
Description: PHD and ring finger domains 1.  (NCBI Entrez Gene Database, 57661)
Set type: gene perturbation
Association: gene-gene perturbation associations by differential expression of gene A following perturbation of gene B
Measurement: gene expression by RNA-seq

Increased expression (260):
UMODL1, PRDM16, ITIH2, PRRT4, PRR4, NR4A3, NPB, GTSF1, PRSS21, FAM81B, AVP, TAS2R19, KLRF1, KCNE4, FABP12, OCSTAMP, ANKK1, SLC35B3, COL15A1, SPINK13, BRICD5, CRYGN, HRG, EBI3, GRM6,
FMR1NB, DYNAP, SIAE, KCNK15, ANXA1, SPDYE2B, CASR, TMPRSS12, GRAP, OOSP1, C5orf46, MAGEC3, RHOJ, RBP4, ADAMTS18, CD37, ISLR2, ABHD15, DBH, APOA1, ICAM4, CIB4, SPDYE6, SLC26A1, NIPSNAP3B,
CELF3, SPINK4, PTPRB, PRELP, TFPI, SLC35G5, DGAT2L6, HTR6, SOX1, ABCC6, FPR3, FPR2, CES3, AKAP3, TSSK6, ACOT1, SIX1, PCDHA1, PCDHA7, HES5, SCPPPQ1, SLC4A9, TUBB8, ADH1A, TNFSF10,
SLC22A25, TFEB, BIRC3, POSTN, HAS1, MC1R, ASB10, AKR1D1, ZNF717, ZBTB16, VSX2, C8orf48, CXorf65, CES5A, CCR6, PDE7B, MBD3L3, LYVE1, SHISA7, P2RX3, ZNF75D, MORN5, PDCD1LG2, OSGEPL1, GDPD3,
B4GALNT1, CRHBP, DLX5, TMEM31, RASL11A, ZC3H12B, TH, CFAP107, CYP24A1, TEX12, FAM135B, KLK6, RELN, CHIT1, BEAN1, STPG3, SOSTDC1, PGR, GAS2L2, LAMB3, ADAM18, C10orf105, EPCIP, TMEM255A, SLC17A2,
RIIAD1, CSNK2A2IP, C17orf114, NOTCH2NLB, PLA2G2C, CISH, GSG1L2, PAM, EZHIP, H2BC12L, SLC25A34, EFCAB12, ERVV-1, C11orf42, SIDT1, CNGB3, RAB36, SERPIND1, CXCL13, P2RX7, TIGIT, GAL3ST2, CCDC154, LRRC43, LDB3,
CCL27, UNC5CL, CHAD, PRSS54, GH1, FITM1, ADGRF3, SLC7A4, POU3F3, ADIRF, TBC1D21, LMNTD1, CALML5, NOG, CLDN14, FIBIN, RSPH10B, EVPLL, RASGRP3, RTL5, KCNN2, KCNN4, ALKAL1, IL1B, TMEM270,
PLAAT2, C2orf66, ALDOB, DGCR6, NLRC3, SLC6A17, LAIR1, F2RL2, NFIX, NSG2, EXTL1, RICTOR, STX19, TNFRSF13C, PRKAA1, ARHGAP19, AEBP2, RALGAPA2, EIF4EBP1, ZKSCAN8, FAM217A, ZIK1, FASN, MGAT4A, KPNA5,
ZNF33A, TTLL11, EXT1, RYR2, MYO6, ZNF235, AOC2, NPIPA6, SULT1A3, ITFG1, CNP, SCGB3A2, HACD1, SLC41A3, CLPB, PTCHD1, TMEM200A, FER1L5, ZNF227, KIF1B, PHLDB3, LYPLAL1, GPC3, COMTD1, RAD9A,
RNF41, FKBP14, LRRC41, LANCL2, DNAJC15, ARFIP1, MYL11, ZNF284, PTGR3, UPB1, ECEL1, GSG1L, C2orf80, ABCA1, MIXL1, DDB2, TRIM21, TIFA, MED1, SGMS1, DPH5, TIPE1, MBD5, ZNF587B, IPCEF1,
AGPAT5, GABRR3, PEX7, FMO4, MAPK1, SIX6, ZSWIM5, ARID1B, MEX3D, XRCC4

Decreased expression (137):
- CDK20 (cyclin dependent kinase 20)
- ITPA (inosine triphosphatase)
- TMEM221 (transmembrane protein 221)
- FUCA1 (alpha-L-fucosidase 1)
- SSPN (sarcospan)
- SKIDA1 (SKI/DACH domain containing 1)
- ACTA1 (actin alpha 1, skeletal muscle)
- AGBL1 (AGBL carboxypeptidase 1)
- ZNF680 (zinc finger protein 680)
- CATSPER4 (cation channel sperm associated 4)
- GBGT1 (globoside alpha-1,3-N-acetylgalactosaminyltransferase 1 (FORS blood group))
- SYBU (syntabulin)
- MFAP2 (microfibril associated protein 2)
- HYAL3 (hyaluronidase 3)
- NICN1 (nicolin 1, tubulin polyglutamylase complex subunit)
- ZSCAN22 (zinc finger and SCAN domain containing 22)
- DIO2 (iodothyronine deiodinase 2)
- IFRD2 (interferon related developmental regulator 2)
- RPL32 (ribosomal protein L32)
- GMCL1 (germ cell-less 1, spermatogenesis associated)
- CYP3A7 (cytochrome P450 family 3 subfamily A member 7)
- ZBED5 (zinc finger BED-type containing 5)
- ARSA (arylsulfatase A)
- LRRC61 (leucine rich repeat containing 61)
- NGEF (neuronal guanine nucleotide exchange factor)
- FOSL2 (FOS like 2, AP-1 transcription factor subunit)
- GABRB2 (gamma-aminobutyric acid type A receptor subunit beta2)
- ZNF396 (zinc finger protein 396)
- LMO2 (LIM domain only 2)
- YPEL4 (yippee like 4)
- MYBPC1 (myosin binding protein C1)
- COL11A2 (collagen type XI alpha 2 chain)
- NPNT (nephronectin)
- C9orf43 (chromosome 9 open reading frame 43)
- CCDC27 (coiled-coil domain containing 27)
- LSMEM2 (leucine rich single-pass membrane protein 2)
- VWF (von Willebrand factor)
- XIRP2 (xin actin binding repeat containing 2)
- AHNAK2 (AHNAK nucleoprotein 2)
- PCDHAC2 (protocadherin alpha subfamily C, 2)
- FYB2 (FYN binding protein 2)
- LOC124904542 (uncharacterized LOC124904542)
- LRRC26 (leucine rich repeat containing 26)
- XK (X-linked Kx blood group antigen, Kell and VPS13A binding protein)
- ZNF441 (zinc finger protein 441)
- FAM186A (family with sequence similarity 186 member A)
- HTR1E (5-hydroxytryptamine receptor 1E)
- SLC47A2 (solute carrier family 47 member 2)
- ADAM8 (ADAM metallopeptidase domain 8)
- NICOL1 (NELL2 interacting cell ontogeny regulator 1)
- PCDHB3 (protocadherin beta 3)
- NTHL1 (nth like DNA glycosylase 1)
- TNIK (TRAF2 and NCK interacting kinase)
- LSM3 (LSM3 homolog, U6 small nuclear RNA and mRNA degradation associated)
- APOL2 (apolipoprotein L2)
- CNOT12 (CCR4-NOT transcription complex subunit 12)
- KLHL21 (kelch like family member 21)
- MIA2 (MIA SH3 domain ER export factor 2)
- NELFE (negative elongation factor complex member E)
- UBB (ubiquitin B)
- MSH3 (mutS homolog 3)
- RPL31 (ribosomal protein L31)
- CCDC110 (coiled-coil domain containing 110)
- MYCBPAP (MYCBP associated protein)
- PEX3 (peroxisomal biogenesis factor 3)
- LACC1 (laccase domain multifunctional purine nucleosidase 1)
- ZNF764 (zinc finger protein 764)
- SLC15A1 (solute carrier family 15 member 1)
- SLC37A3 (solute carrier family 37 member 3)
- CPNE1 (copine 1)
- H2AZ1 (H2A.Z variant histone 1)
- RPL4 (ribosomal protein L4)
- RRP1B (ribosomal RNA processing 1B)
- ATP6V1C2 (ATPase H+ transporting V1 subunit C2)
- NSMF (NMDA receptor synaptonuclear signaling and neuronal migration factor)
- ARHGEF17 (Rho guanine nucleotide exchange factor 17)
- RITA1 (RBPJ interacting and tubulin associated 1)
- AP4B1 (adaptor related protein complex 4 subunit beta 1)
- DNAAF2 (dynein axonemal assembly factor 2)
- SUSD5 (sushi domain containing 5)
- RUNDC3B (RUN domain containing 3B)
- PTPRN (protein tyrosine phosphatase receptor type N)
- SIVA1 (SIVA1 apoptosis inducing factor)
- MIGA2 (mitoguardin 2)
- ZRANB3 (zinc finger RANBP2-type containing 3)
- RNF181 (ring finger protein 181)
- NPM1 (nucleophosmin 1)
- TRAPPC11 (trafficking protein particle complex subunit 11)
- STXBP5L (syntaxin binding protein 5L)
- ZDHHC4 (zDHHC palmitoyltransferase 4)
- DRAP1 (DR1 associated protein 1)
- NKX1-2 (NK1 homeobox 2)
- ZNF136 (zinc finger protein 136)
- GNB1L (G protein subunit beta 1 like)
- HLA-B (major histocompatibility complex, class I, B)
- IK (IK cytokine)
- POLR3E (RNA polymerase III subunit E)
- CCDC50 (coiled-coil domain containing 50)
- H2BC18 (H2B clustered histone 18)
- VASP (vasodilator stimulated phosphoprotein)
- RTL8A (retrotransposon Gag like 8A)
- DAAM2 (dishevelled associated activator of morphogenesis 2)
- RPLP1 (ribosomal protein lateral stalk subunit P1)
- TGFA (transforming growth factor alpha)
- COX4I1 (cytochrome c oxidase subunit 4I1)
- YJU2B (YJU2 splicing factor homolog B)
- SMPD2 (sphingomyelin phosphodiesterase 2)
- LINC02610 (long independently transcribed non-coding RNA 2610)
- DHCR24 (24-dehydrocholesterol reductase)
- ATP5IF1 (ATP synthase inhibitory factor subunit 1)
- SEC61G (SEC61 translocon subunit gamma)
- NCK1 (NCK adaptor protein 1)
- CAMK1D (calcium/calmodulin dependent protein kinase ID)
- TDG (thymine DNA glycosylase)
- PTS (6-pyruvoyltetrahydropterin synthase)
- FBXO10 (F-box protein 10)
- FOXL2NB (FOXL2 neighbor)
- FUT4 (fucosyltransferase 4)
- TPT1 (tumor protein, translationally-controlled 1)
- LTA4H (leukotriene A4 hydrolase)
- ANO6 (anoctamin 6)
- PHTF1 (putative homeodomain transcription factor 1)
- GKAP1 (G kinase anchoring protein 1)
- BRME1 (break repair meiotic recombinase recruitment factor 1)
- DCAF11 (DDB1 and CUL4 associated factor 11)
- TBC1D24 (TBC1 domain family member 24)
- MYL6 (myosin light chain 6)
- CRCP (CGRP receptor component)
- CDIP1 (cell death inducing p53 target 1)
- SPINDOC (spindlin interactor and repressor of chromatin binding)
- RPL36AL (ribosomal protein L36a like)
- SNX15 (sorting nexin 15)
- GIT2 (GIT ArfGAP 2)
- POLR3D (RNA polymerase III subunit D)
- UBE2J2 (ubiquitin conjugating enzyme E2 J2)
- YARS2 (tyrosyl-tRNA synthetase 2)
- ENY2 (ENY2 transcription and export complex 2 subunit)
